Gene set: MMP11
Species: Homo sapiens
Database: Harmonizome dataset CM4AI KOLF21J CRISPRi Gene Perturbation Atlas
Description: matrix metallopeptidase 11. Proteins of the matrix metalloproteinase (MMP) family are involved in the breakdown of extracellular matrix in normal physiological processes, such as embryonic development, reproduction, and tissue remodeling, as well as in disease processes, such as arthritis and metastasis. Most MMP's are secreted as inactive proproteins which are activated when cleaved by extracellular proteinases. However, the enzyme encoded by this gene is activated intracellularly by furin within the constitutive secretory pathway. Also in contrast to other MMP's, this enzyme cleaves alpha 1-proteinase inhibitor but weakly degrades structural proteins of the extracellular matrix. [provided by RefSeq, Jul 2008] (NCBI Entrez Gene Database, 4320)
Set type: gene perturbation
Association: gene-gene perturbation associations by differential expression of gene A following perturbation of gene B
Measurement: gene expression by RNA-seq

Increased expression (243):
TRIM10, ADGB, TRPV3, PTGER4, GNAT3, USP50, TDRD9, TMEM217, SMIM5, PSCA, CD69, TCAF2, TRIM77, SHCBP1L, MAGEA4, EHD2, DGAT2L6, TMEM151A, PKD1L1, CYP4A11, DUSP15, MBD3L1, MFAP5, C19orf67, CRH,
OC90, PRDM1, NWD2, SPAG8, KRTAP5-7, RNASE6, SPDEF, OR5A1, NFE2, GHRH, IRX3, NMUR1, PRR22, ITIH2, DLL4, PNOC, NPIPA8, OR5V1, SPINK14, LRRC61, B3GNT8, TMC8, GRP, OIT3, NLRP6,
TMEM176B, LOC114841035, SPATS1, GIPC3, KY, OR10H1, LDB3, BNC1, KRT86, FIMP1, TMPRSS7, TMPRSS4, NFIX, IRAG2, FAM237B, FAM240C, IHO1, MEIOSIN, RNF227, KASH5, BNIP5, CALHM5, TRARG1, CRACDL, DNAI7,
TRIM31, SAG, TMEM235, FCGR2A, C1orf87, C5orf58, PTPRH, SLC22A16, HNF4A, MYBPHL, HEATR9, BTN1A1, MSX1, SCRT2, OR2A14, SRPK3, RAB36, UGT2B7, ABCA9, GATA5, CLEC6A, SAMD11, C3, C9, CDSN,
OR52A5, POPDC2, NPPA, C11orf16, CREG2, CAGE1, PCDHGA2, CCDC179, MUC17, VWA3A, SEC14L3, KLK11, GOLGA6C, CAMK2A, SLC7A9, PCDHGA7, RSAD2, CLIC5, CT55, CDC20B, UBQLNL, FATE1, AQP3, PTGIR, CATIP,
FBXO47, EGR2, CCNI2, IGIP, GPR150, POU4F1, OPTC, ADCY4, PLA2G5, TEX29, SLC17A6, RGS8, CTRB1, BCL2L15, KLK7, KLK5, ZC3H11D, CHIT1, PTPN22, TPPP2, CLEC9A, MORN5, GDPD3, CCL24, VAX2,
NTSR2, DMTN, IFNK, CLCNKB, PTCRA, PRAP1, CD8B, TRPM1, ITPKA, APOL4, FZD1, MLC1, KCNJ15, CHRM1, IFNE, ADRA1B, TGM6, STOML3, CLNK, DUSP26, GPRC5D, TCN1, TIGIT, WFDC10A, DES,
CMTM5, ADAM20, ZPLD1, AP4B1, PYGM, RHOV, PEA15, DYNLL2, ANAPC2, COL21A1, NDRG3, TGIF2, MAF1, MAT2A, HCFC1, PLEKHM3, CORO1C, SERINC1, TRIT1, PRICKLE1, TRAF4, PABPC1L2B, SETMAR, EIF2S3B, DCAF6,
NRARP, CCK, DAZAP1, LAMA5, TLCD4, TLN1, TMEM187, SPTBN2, FASTKD5, SLC6A11, MLXIP, CCDC125, ZNF782, ADGRF3, CHDH, TYK2, TMSB15B, SLC67A2, PSMB7, ARHGEF18, ATF4, BET1L, ZBED3, NUP153, TRIM41,
CEP43, CHD8, IP6K2, SH2B2, SERPINE3, CFAP144, FRMD1, JOSD2, PTPRU, ZNF800, CENPS, TBC1D19, MTERF3, GTF2IRD2, NUDT8, VAV2, PSMB10, RCBTB2

Decreased expression (136):
- RSPH6A (radial spoke head 6 homolog A)
- SLC22A14 (solute carrier family 22 member 14)
- IRX4 (iroquois homeobox 4)
- LEKR1 (leucine, glutamate and lysine rich 1)
- ADIRF (adipogenesis regulatory factor)
- CD38 (CD38 molecule)
- PDCD1 (programmed cell death 1)
- UTF1 (undifferentiated embryonic cell transcription factor 1)
- BAIAP3 (BAI1 associated protein 3)
- CCDC152 (coiled-coil domain containing 152)
- FNDC1 (fibronectin type III domain containing 1)
- SOWAHD (sosondowah ankyrin repeat domain family member D)
- TTLL9 (tubulin tyrosine ligase like 9)
- GDF6 (growth differentiation factor 6)
- CRB1 (crumbs cell polarity complex component 1)
- P2RY2 (purinergic receptor P2Y2)
- SH2D6 (SH2 domain containing 6)
- UCP3 (uncoupling protein 3)
- KRTDAP (keratinocyte differentiation associated protein)
- GABRA2 (gamma-aminobutyric acid type A receptor subunit alpha2)
- PYDC1 (pyrin domain containing 1)
- TSGA10IP (testis specific 10 interacting protein)
- HCN2 (hyperpolarization activated cyclic nucleotide gated potassium and sodium channel 2)
- OAF (out at first homolog)
- GUCY2F (guanylate cyclase 2F, retinal)
- ZNF703 (zinc finger protein 703)
- PTPN20 (protein tyrosine phosphatase non-receptor type 20)
- POM121L2 (POM121 transmembrane nucleoporin like 2)
- SCNN1B (sodium channel epithelial 1 subunit beta)
- CFAP157 (cilia and flagella associated protein 157)
- TMEM121B (transmembrane protein 121B)
- SH2D4B (SH2 domain containing 4B)
- ZGLP1 (zinc finger GATA like protein 1)
- H3C14 (H3 clustered histone 14)
- C2CD4A (C2 calcium dependent domain containing 4A)
- LIME1 (Lck interacting transmembrane adaptor 1)
- MLIP (muscular LMNA interacting protein)
- HLA-G (major histocompatibility complex, class I, G)
- PLPP4 (phospholipid phosphatase 4)
- IQUB (IQ motif and ubiquitin domain containing)
- RHCE (Rh blood group CcEe antigens)
- EIF4E1B (eukaryotic translation initiation factor 4E family member 1B)
- HAVCR1 (hepatitis A virus cellular receptor 1)
- OAZ3 (ornithine decarboxylase antizyme 3)
- H2BC18 (H2B clustered histone 18)
- SMIM10 (small integral membrane protein 10)
- SLC61A1 (solute carrier family 61 member 1)
- CAMK2D (calcium/calmodulin dependent protein kinase II delta)
- ZXDC (ZXD family zinc finger C)
- PILRA (paired immunoglobin like type 2 receptor alpha)
- C5orf22 (chromosome 5 open reading frame 22)
- ESRRG (estrogen related receptor gamma)
- DOK5 (docking protein 5)
- GAL3ST4 (galactose-3-O-sulfotransferase 4)
- AK3 (adenylate kinase 3)
- FAM124B (family with sequence similarity 124 member B)
- CFAP58 (cilia and flagella associated protein 58)
- NPIPB4 (nuclear pore complex interacting protein family member B4)
- FOXL2NB (FOXL2 neighbor)
- ENKUR (enkurin, TRPC channel interacting protein)
- BEST1 (bestrophin 1)
- FNDC10 (fibronectin type III domain containing 10)
- TBC1D7-LOC100130357 (TBC1D7-LOC100130357 readthrough)
- ELF1 (E74 like ETS transcription factor 1)
- GALNTL6 (polypeptide N-acetylgalactosaminyltransferase like 6)
- ASAP2 (ArfGAP with SH3 domain, ankyrin repeat and PH domain 2)
- PITPNM1 (phosphatidylinositol transfer protein membrane associated 1)
- MTNR1A (melatonin receptor 1A)
- CD163L1 (CD163 molecule like 1)
- PRDM4 (PR/SET domain 4)
- ACADS (acyl-CoA dehydrogenase short chain)
- TNRC6A (trinucleotide repeat containing adaptor 6A)
- TMTC3 (transmembrane O-mannosyltransferase targeting cadherins 3)
- TAMM41 (TAM41 mitochondrial translocator assembly and maintenance homolog)
- EDIL3 (EGF like and discoidin domains 3)
- MRPL54 (mitochondrial ribosomal protein L54)
- CREBZF (CREB/ATF bZIP transcription factor)
- SF3A3 (splicing factor 3a subunit 3)
- VPS50 (VPS50 subunit of EARP/GARPII complex)
- ZNF687 (zinc finger protein 687)
- MARVELD2 (MARVEL domain containing 2)
- KATNB1 (katanin regulatory subunit B1)
- ARPC1A (actin related protein 2/3 complex subunit 1A)
- TRPV2 (transient receptor potential cation channel subfamily V member 2)
- DPY30 (dpy-30 histone methyltransferase complex regulatory subunit)
- HK2 (hexokinase 2)
- EPS15L1 (epidermal growth factor receptor pathway substrate 15 like 1)
- CEP83 (centrosomal protein 83)
- HSD17B3 (hydroxysteroid 17-beta dehydrogenase 3)
- FGFR3 (fibroblast growth factor receptor 3)
- TSBP1 (testis expressed basic protein 1)
- INPP4B (inositol polyphosphate-4-phosphatase type II B)
- SHROOM1 (shroom family member 1)
- RTCA (RNA 3'-terminal phosphate cyclase)
- THOC7 (THO complex subunit 7)
- GPNMB (glycoprotein nmb)
- TFEB (transcription factor EB)
- REEP6 (receptor accessory protein 6)
- UPK2 (uroplakin 2)
- ASS1 (argininosuccinate synthase 1)
- APCDD1 (APC down-regulated 1)
- ADSS1 (adenylosuccinate synthase 1)
- IFT70B (intraflagellar transport 70B)
- SBK2 (SH3 domain binding kinase family member 2)
- ZNF529 (zinc finger protein 529)
- CDC42 (cell division cycle 42)
- ATP6V0E2 (ATPase H+ transporting V0 subunit e2)
- MORN2 (MORN repeat containing 2)
- DCK (deoxycytidine kinase)
- ARHGAP12 (Rho GTPase activating protein 12)
- VPS35L (VPS35 endosomal protein sorting factor like)
- RGN (regucalcin)
- CUL7 (cullin 7)
- PCDH7 (protocadherin 7)
- RPL3 (ribosomal protein L3)
- PCDHB2 (protocadherin beta 2)
- MAPRE2 (microtubule associated protein RP/EB family member 2)
- SLC29A3 (solute carrier family 29 member 3)
- DEPDC5 (DEP domain containing 5, GATOR1 subcomplex subunit)
- SIRT7 (sirtuin 7)
- WRAP73 (WD repeat containing, antisense to TP73)
- AMOTL1 (angiomotin like 1)
- RRAGA (Ras related GTP binding A)
- FUCA1 (alpha-L-fucosidase 1)
- H2BC10 (H2B clustered histone 10)
- SPATA1 (spermatogenesis associated 1)
- RSL24D1 (ribosomal L24 domain containing 1)
- CRYBG3 (crystallin beta-gamma domain containing 3)
- DCPS (decapping enzyme, scavenger)
- GBGT1 (globoside alpha-1,3-N-acetylgalactosaminyltransferase 1 (FORS blood group))
- MOAP1 (modulator of apoptosis 1)
- SHFL (shiftless antiviral inhibitor of ribosomal frameshifting)
- UQCRHL (ubiquinol-cytochrome c reductase hinge protein like)
- PDE6D (phosphodiesterase 6D)
- ZBTB5 (zinc finger and BTB domain containing 5)
- TVP23B (trans-golgi network vesicle protein 23 homolog B)
